Organism: Mus musculus (genes given as human orthologs)
Source: Harmonizome dataset RummaGEO Gene Perturbation Signatures
Set type: gene perturbation
Association: gene-gene perturbation associations by differential expression of genes across RNA-seq samples from NCBI GEO
Measurement: gene expression by RNA-seq

Increased expression (1006):
ABCA7, ACAP3, ACD, ACIN1, ACOT9, ACTA2, ACTB, ACTG1, ACTN1, ACTR1A, ADARB1, ADCY1, ADGRA2, ADNP2, ADPRS, ADRM1, AFAP1, AFAP1L2, AGT, AIG1, AIMP1, AIMP2, AJUBA, AKAP8, ALDH1A2,
ALMS1, ALOX5AP, ALYREF, ANAPC15, ANAPC16, ANAPC5, ANKRD1, ANKRD10, ANKRD23, ANKRD66, ANO10, ANXA3, AP1S1, AP2A1, AP2M1, APBB1IP, APEX1, ARF1, ARFGAP1, ARFGAP2, ARHGDIA, ARHGEF10L, ARID5A, ARL11, ARL4A,
ARMCX4, ARPC2, ARPC3, ARPC4, ARPC5, ARRB2, ARSG, ASB6, ASF1B, ATF4, ATF5, AURKA, AURKB, AWAT1, AXL, B3GLCT, BAK1, BANF1, BARD1, BBC3, BCAS2, BCL7C, BEX3, BICC1, BIK,
BIRC5, BLMH, BMP1, BMP15, BOK, BRD9, BSPRY, BST1, BTF3, BUB3, BZW2, C11orf58, C18orf54, C1QA, C1QB, C1QC, C1QTNF5, C1QTNF6, C20orf144, C4orf46, CALM3, CALR, CALU, CAPZB, CARD14,
CASC3, CASP2, CBR3, CBX6, CC2D1A, CC2D1B, CCAR2, CCDC14, CCDC163, CCDC34, CCDC9, CCHCR1, CCL2, CCM2, CCNA2, CCNB2, CCND1, CCR1, CCT3, CCT4, CCT5, CCT7, CD109, CD14, CD248,
CD276, CD2BP2, CD68, CDC20, CDC37, CDC7, CDCA3, CDCA5, CDCA7, CDH11, CDIN1, CDK1, CDK4, CDK6, CDT1, CENPA, CENPI, CENPK, CENPM, CENPS, CENPT, CENPU, CENPW, CEP83, CERK,
CFAP100, CFAP221, CFAP276, CFAP65, CFL1, CHAF1B, CHEK1, CHERP, CHIC2, CHMP1A, CHMP2B, CHN1, CHPF2, CHRAC1, CHRNB1, CHSY1, CHTF18, CIAPIN1, CIB3, CLCF1, CLDN1, CLDN6, CLIC1, CLIP2, CNN2,
CNOT3, CNPY3, CNTN2, COL10A1, COL14A1, COL15A1, COL1A2, COL4A1, COL4A2, COL4A5, COL6A2, COL7A1, COLEC12, COMMD4, COMTD1, COPE, COPRS, CORO1B, CORO1C, CPZ, CSNK1D, CSTB, CTNNBIP1, CTSA, CTSK,
CTU2, CTXN1, CUEDC2, CUTA, CWC27, CX3CL1, CXCL17, CXXC5, CYGB, CYTH2, CYTH4, DAZAP1, DBN1, DCAKD, DCDC2, DCTN2, DCUN1D5, DDA1, DDAH2, DDB1, DDOST, DDX27, DDX39A, DDX39B, DDX42,
DDX50, DDX56, DEFB123, DENND2A, DENR, DFFB, DHPS, DLGAP4, DMWD, DNAJC7, DNMT3B, DNTTIP1, DOK1, DOT1L, DPP3, DPYSL3, DRG1, DSCC1, DSE, DSN1, DSPP, DTL, DTNBP1, DTX4, DTYMK,
DUT, DVL2, DYNC1I2, DYNLL1, E2F4, E2F8, EEF1G, EFHD2, EFTUD2, EGFLAM, EHMT2, EIF2S2, EIF3B, EIF3D, EIF4A1, EIF4A3, EIF4EBP1, EIF4H, EIF5A, EIF5B, EIF6, ELAVL1, EMD, EME1, EMILIN1,
EMP1, EMP2, EMX2, ENKD1, ENTPD2, EOMES, EPHB4, ERH, ESS2, EVA1B, EVL, EWSR1, EXO1, EXOSC10, EXOSC2, EZH2, F2RL1, F2RL3, FAM135B, FAM216A, FAM76B, FANCD2, FARSA, FBLIM1, FBN2,
FBXL19, FBXL8, FBXO17, FBXO5, FBXW9, FEN1, FERMT3, FGD1, FHL2, FHL5, FHOD3, FILIP1L, FKBP1A, FLNA, FLOT1, FN1, FOXJ1, FOXS1, FREM1, FRMD4B, FSTL1, FUS, FXR1, G3BP1, GABPB1,
GAR1, GAREM2, GARS1, GBA1, GBX2, GDF9, GDNF, GET4, GFOD2, GIPC1, GIPC2, GIT1, GJA5, GLA, GLIS1, GLRX3, GMEB2, GMPS, GNAI2, GNB1, GNB2, GNL2, GNL3, GON7, GPC3,
GPR153, GPR34, GPRASP3, GPS2, GPSM1, GPSM2, GRN, GTF2F1, GTF2H1, GUCY1A1, H2AX, H2AZ1, H3-3B, HACD1, HAS1, HAS3, HAT1, HAUS1, HAUS5, HAUS8, HBEGF, HDAC1, HDAC3, HELLS, HEMK2,
HES2, HEXA, HJURP, HMCN1, HMG20B, HMGA1, HMGB2, HMGN1, HMGN2, HNRNPA0, HNRNPA1, HNRNPA3, HNRNPAB, HNRNPD, HNRNPF, HNRNPK, HNRNPL, HNRNPM, HNRNPU, HNRNPUL1, HOMER3, HOXD11, HPGDS, HPS4, HROB,
HS1BP3, HSD17B2, HSPB2, HSPBAP1, IER5, IER5L, IFI30, IFNGR2, IFT43, IGSF3, IL1R1, IL1RN, IL6, ILK, ING4, INO80E, IPO4, ITFG2, ITPRIPL2, JAGN1, JMJD7, JPH2, JPT1, JUP, KCMF1,
KCNJ4, KCTD15, KCTD20, KCTD3, KDM1A, KDM4B, KIF18B, KIF22, KLHDC2, KLHDC3, KMT5C, KRT17, L3MBTL3, LAMB1, LAMC1, LAMTOR1, LAMTOR3, LAPTM5, LARGE1, LBP, LDB1, LEMD2, LEPROT, LGALS3, LIF,
LIG1, LIMD2, LITAF, LMNA, LMNB1, LNX2, LOX, LOXL1, LRRC41, LRRC42, LRWD1, LSG1, LSM2, LSM4, LSM5, LTBP3, LTBR, MAGOHB, MANBAL, MAP1S, MAP3K11, MAP4K4, MARCKSL1, MARS1, MAZ,
MCAM, MCM10, MCM2, MCM3, MCM5, MCM6, MCM7, MCRIP1, MCRS1, MCTS2, MED6, MED8, METTL13, METTL14, MEX3A, MEX3B, MFAP2, MFGE8, MGAT4B, MGP, MICOS10, MMP14, MMP27, MNS1, MNT,
MOCS1, MORC4, MORF4L1, MOSPD3, MPHOSPH6, MPV17L2, MPZL1, MRC2, MRGBP, MRPS18B, MRPS18C, MS4A7, MSANTD3, MSH5, MSN, MSTO1, MTA2, MTCH1, MTHFR, MTMR14, MTNAP1, MVP, MXD3, MYBL2, MYC,
MYEF2, N4BP3, NAA20, NAA35, NAA40, NACA, NACC1, NAGLU, NANS, NAP1L4, NARS1, NASP, NCAPH, NCAPH2, NECTIN1, NEK6, NEMP2, NES, NFIL3, NFKB2, NFU1, NGF, NHP2, NID1, NID2,
NIP7, NKD2, NKIRAS2, NKX3-1, NOC2L, NOC4L, NONO, NOP14, NOP56, NOP58, NOP9, NPM1, NPNT, NR2C2AP, NRAS, NRBP1, NRG1, NRM, NSL1, NSMCE2, NT5C2, NT5DC2, NTAN1, NTM, NTMT1,
NUCLEOLIN, NUDT3, NUP62, NYNRIN, OFD1, OGG1, OIP5, OLFM2, OR4Q3, ORC6, OSMR, OSTN, OTUB1, P2RY13, P2RY6, P3H1, PA2G4, PABPC4, PABPN1, PALM, PALM3, PAN2, PARPBP, PCBP4, PCDHB2,
PCGF2, PCK2, PCNA, PDCD2, PDCL3, PDGFA, PDGFB, PDLIM7, PES1, PFDN1, PFN1, PHB2, PHC2, PHF10, PHF23, PHF5A, PHGDH, PHLDB1, PHLDB3, PHPT1, PIANP, PIAS4, PIGX, PIK3CD, PIK3R2,
PIN1, PINX1, PIP4P1, PIP4P2, PITX1, PITX2, PKMYT1, PKNOX2, PLA1A, PLAC8, PLAC9, PLCG1, PLD2, PLEKHG2, PLEKHG5, PLEKHO1, PLGRKT, PLIN3, PLK1, PLK2, PLP2, PLPPR3, PLSCR3, PMF1, PNKP,
POFUT2, POGLUT2, POGLUT3, POLD2, POLR2D, PPAN, PPIH, PPIL1, PPM1G, PPM1J, PPP1CA, PPP1R14B, PPP2CB, PPP2R5D, PRC1, PRCC, PRIM1, PRKAG1, PRMT1, PRMT5, PRPF31, PRPF38A, PRSS16, PSMA5, PSMB2,
PSMB5, PSMC4, PSMD10, PSMD13, PSMD8, PSRC1, PTBP1, PTGDS, PTGES3, PTMA, PXDN, PXN, PYROXD2, QPRT, QRICH1, QTRT1, R3HDM4, RAB11A, RAB31, RACGAP1, RAD54L, RALB, RANBP1, RANBP17, RANBP3,
RAPSN, RARA, RASL12, RBM17, RBM22, RBM3, RBM45, RBMS1, RBP1, RBPMS, RCC1, RCE1, RELB, REPIN1, RFC2, RFC3, RFC5, RHOA, RHOC, RHOD, RIC8A, RILPL1, RIPOR1, RNASEH2B, RNF113A,
RNF126, RNF183, RNF40, RNPS1, RPA2, RPL10, RPL11, RPL13A, RPL18, RPL19, RPL22L1, RPL24, RPL27, RPL3, RPL30, RPL32, RPL36AL, RPL39, RPL8, RPLP0, RPP25, RPS11, RPS16, RPS19, RPS2,
RPS24, RPS28, RPS3A, RPS5, RPS7, RPS9, RRAGC, RRAS, RRM2, RRP1, RRP36, RSL1D1, RSL24D1, RSU1, RUMY1, RUVBL1, RUVBL2, S100A10, S100A16, SACK1D, SAE1, SAMM50, SAPCD2, SARS1, SDF2L1,
SEC14L2, SEC61A1, SELENOH, SEM1, SENP3, SEPTIN2, SEPTIN4, SERBP1, SERPINA10, SERPINE2, SF3A1, SF3A2, SF3A3, SF3B4, SFPQ, SFXN2, SGO1, SGTA, SH3GL1, SH3TC2, SHLD3, SIRAL1, SIRPA, SLC18A1, SLC26A1,
SLC35B1, SLC61A1, SLC75A1, SMARCE1, SMIM3, SMO, SMTN, SNAPC2, SNRNP35, SNRNP70, SNRPB, SNRPD2, SNRPD3, SNRPE, SNRPF, SNX12, SNX17, SNX24, SNX5, SOCS3, SOX11, SOX4, SPACA7, SPATA6, SPATS2,
SPATS2L, SPI1, SPNS1, SPPL2B, SPPL3, SPSB1, SPSB3, SRF, SRGAP2, SRPK1, SRRT, SRSF2, SRSF7, SRSF9, SSBP4, SSR2, ST3GAL2, STAP2, STBD1, STC2, STIL, STK11IP, STK25, STMN1, STX2,
SUV39H1, SVBP, SWAP70, SYNGAP1, SYTL2, TACC3, TAF11, TAF1D, TAF6L, TARDBP, TAX1BP3, TBCA, TBCB, TBL3, TBXAS1, TCEAL7, TCEAL8, TCEAL9, TCF19, TCIRG1, TDG, TDP1, TEAD3, TEDC1, TEN1,
TES, TEX10, TFE3, TFEB, TGFB1, TGFB2, THBS2, THBS3, THOC1, THUMPD1, TIA1, TIMM13, TIPIN, TJAP1, TLR2, TMA16, TMED9, TMEM165, TMEM167A, TMEM200C, TMEM218, TMEM222, TMEM234, TMEM254, TMEM268,
TMEM51, TMEM98, TMSB10, TNFRSF12A, TNK2, TNRC18, TOMM40, TP53, TPCN2, TPM1, TPM4, TPX2, TRA2B, TRAM2, TRAPPC3, TREM2, TRIM28, TRIM3, TRIM41, TRIM47, TRIM59, TRIP6, TRMU, TRNP1, TRPM5,
TSEN34, TSPAN10, TSPAN9, TTC12, TTC27, TTC32, TTLL6, TTYH3, TUBA1A, TUBA1B, TUBB, TUBB4B, U2AF1, U2AF2, UAP1L1, UBAP2, UBE2C, UBE2E3, UBE2I, UBE2M, UBE2S, UBE2V1, UBTD1, UBTF, UHRF1,
UNC45A, UNG, UNK, UTP14A, UTP3, VAMP3, VARS1, VASH1, VASH2, VASP, VAV1, VCAM1, VCF1, VDAC3, VPS26C, VSIG10, WASHC1, WDHD1, WDR12, WDR4, WDR46, WDR74, WDSUB1, WHR1, WIPF1,
WNT10A, WRAP73, WTIP, YBX3, YJU2, YWHAE, YWHAH, YWHAZ, ZBTB22, ZBTB47, ZCWPW1, ZDHHC12, ZDHHC2, ZFAND2B, ZFP1, ZFP28, ZNF184, ZNF282, ZNF346, ZNF358, ZNF384, ZNF385A, ZNF410, ZNF428, ZNF512B,
ZNF513, ZNF628, ZNF775, ZNF853, ZNRF1, ZYX

Decreased expression (740):
RAB5B, SLC25A38, PDSS2, BKGD, ODR4, TCAIM, FITM2, DCTN5, SLC49A3, ACAD11, KRT80, POU6F1, SYCP3, BOLA3, SARDH, TSPAN1, SLC1A2, NT5DC1, KIF5C, RDH5, AMT, PPARA, STXBP5L, ACBD5, SPATA13,
TMPRSS6, ETNK1, CPT1A, JADE1, FRYL, CPQ, LMAN1, PEX7, CLDN16, KDM7A, TMEM38B, SLC22A4, MIPEP, ANXA13, ZMAT1, GANC, OXSM, CBR4, BCAR3, PIGV, LURAP1L, UBE2H, CPLX3, PCP4L1, RFX4,
TTC39C, LMBRD2, CCDC170, SLC25A47, VMA21, ACOX3, IKZF2, UBN2, AMFR, SLC25A17, RDM1, TEX38, HMGN5, CCNG1, SLC8A3, LMO7, TRMT9B, BCO2, OGFOD1, LRTM3, JMJD8, PPDPF, HEPACAM2, ACADSB, GALR2,
BMPR1B, PHC3, GALM, VSIG1, WWP1, TBC1D9B, PDE1B, MAP9, DNAJB14, RPH3A, NDRG3, ABCA2, VAV2, IQSEC2, EIF4B, ATP23, AGMAT, ASCL1, RAPGEFL1, UBE3B, NR3C2, TTC38, BAG4, CYB5D1, LRRC66,
NDFIP1, ACOT12, KMT2C, BAHCC1, IDO2, TMEM139, DNAJC28, PFAS, CDKL1, CHRNB2, TDRD7, HADHB, TFAP2B, SHMT2, AHCY, LONP2, ACY1, PTCRA, MCCC1, TPD52L1, DBT, CPEB2, FRMPD4, P2RX5, DBP,
ADPRHL1, WSCD2, ANKRD9, CAB39L, ECHS1, DNAJC15, MIMS2, ACACB, DPP8, TMEM167B, WIPI2, KLHL32, HECA, LRRC40, ZDHHC24, BHMT, FMO4, C2CD2, APOC3, GALNT2, MSRB2, PTCH1, GFRA1, EGLN1, RPRD1A,
CYP51A1, CYP24A1, ODC1, SLC22A8, GOSR1, GSTT1, CCDC157, SNRK, LRP4, SOCS7, RIPK2, SLC25A35, C2CD4A, NFS1, CYP19A1, SIK1, GJB2, ISOC2, EHHADH, DPF3, LPIN2, B4GALNT3, CCKAR, DIO1, POLR2B,
CHD6, PPP1R16B, AMIGO1, MGAT4A, PAQR7, DEFB116, KCNS1, HIBADH, SCN4B, PRKCA, FAM107A, ANKRD40, NCAM2, SLC41A1, CDK14, UBE2Q2, BACE1, SEMA4G, RRM2B, MYH1, TACO1, SALL3, TXNRD3, TSC2, IQGAP2,
TBC1D5, CACNA1E, LMBRD1, ARHGAP29, ATL2, ACSL6, ULK2, PTGER2, KALRN, RTN4IP1, ABR, CCT6B, CTSO, MMUT, CREBL2, PDK3, SPATC1, SMARCA2, MPV17L, RMDN3, BRAF, UBFD1, SCRN3, NXPH4, VWA1,
LETM1, SLC12A1, ACY3, ATP4A, MTTP, FPGT, FCER2, GSAP, DPYS, WHRN, ROR2, TMEM245, TSC22D2, DEPTOR, ACSS3, PLPPR4, TMEM70, CDC50A, NUDT12, TBC1D32, WNK1, AFMID, IL15RA, PELI3, GP2,
UBL3, LRRK2, CREB3L2, GUCA2A, AKR1E2, CHORDC1, SMIM10L1, OR51A7, MBLAC2, TTC7B, TRIM40, SLC22A6, CHPT1, DACH1, SYAP1, MRPL10, ITGB8, PEX13, PEX6, MFAP3L, HIBCH, KCNQ1, SCAP, C2orf81, RNF11,
PCMTD1, SLC10A2, SYTL4, GBE1, TMC4, TBC1D16, PRKCE, CCDC91, RALGAPA1, GPM6A, IPO8, BCAP29, HSPA12A, CHIC1, PTCHD4, HPD, NOS1, GCSH, DENND4B, EPM2A, PRKCD, DPYD, COQ10B, DNAJA3, KLF8,
LPIN1, MOGAT1, ALDH4A1, ALDH6A1, SLC9A3, MARF1, ECHDC1, TRIP4, TMIE, GCDH, SLC25A16, SLC35G1, VPS39, DUOX1, CCL5, RORB, GCC2, UNC13C, IVD, OLFM3, ZBTB20, SLC4A5, SLC13A3, DNPH1, C8A,
UBE3A, CLRN1, KCNJ12, BHMT2, ZKSCAN7, CFAP141, TOP1MT, RHAG, ZFP36L2, R3HDM2, WIPI1, RASSF4, HAPLN4, KIF19, LDHD, SLC2A12, HOXC6, RPS6KA1, ELAC1, EGF, PLIN2, ST8SIA1, EFCAB3, AHI1, PCNX1,
ALDH5A1, SGPP2, VAV3, CNGA1, IRS1, LMO4, CCDC90B, NT5DC3, ULK3, ITPR1, DHTKD1, A1CF, CEBPA, COQ10A, ETFDH, GNG5, NALF2, PGM1, CMPK2, UMOD, DYNLT3, CARS2, DARS2, ACOT11, ALAS1,
HRH1, SLC45A4, PFKFB2, MEP1B, GHRL, MAGIX, IDS, SLC9A8, MAN1A1, PPP1R3C, ZNG1A, PRDX5, SNAI3, MARCHF6, MGAT5, KMO, AASS, METTL4, CCPG1, COQ9, STON2, GPT, CDC14B, LIPT1, ALKBH8,
SPIRE2, GUCA2B, PPP2R2B, DUSP19, CCDC192, SLITRK6, CCK, LDAH, ZNFX1, PRLR, DENND1C, THAP2, PJVK, SLC67A2, H6PD, HEATR9, FECH, TGFBRAP1, KRIT1, SQOR, SLC33A1, ISOC1, ACSL1, PLA2G6, LMAN2,
RFK, HAO2, TBCEL, HSPD1, ACOX1, PADI2, NPR2, SOX6, SPIDR, ALDH2, SECISBP2L, CDO1, GOLGA3, RPE, SLC25A25, KCTD12, CYFIP2, RPTOR, CA4, IDH1, ACOX2, GATA3, SEC14L3, FAM20B, NAP1L5,
TMEM178B, C1RL, SLC22A7, GUCA1B, HAAO, MAPK9, KSR2, PTPRO, HNMT, LRAT, SLC26A2, ADTRP, MFN2, TSHR, PHKB, ME1, DLEC1, PECR, TRAPPC2, DYDC2, SVIP, SUCLA2, ABHD3, ACAD8, PROC,
SLC16A4, HLTF, NBEAL2, TRIM2, MYOM2, PGRMC1, SKP1, ACADM, IL17RE, CRIM1, STIM1, PAQR9, TMEM220, GSTZ1, MBOAT7, TRIB1, MMAA, BAG1, SYT9, IMPACT, REPS2, PEX3, DMGDH, PDHA1, RCN2,
COQ2, FETUB, TMEM185A, BICRAL, INTS3, TVP23B, PLBD1, TMEM65, PCMTD2, PCK1, PROM2, SLC2A4, AIFM1, LRRC8B, NINL, SGSM1, SLF1, NEK10, PNPLA8, ZBTB49, SORL1, C18orf32, TMEM50B, AFG1L, FUT9,
EFCAB12, FAM234B, ATP2C1, CLPB, ZHX1, RASSF3, PAPSS2, SLC5A6, FBXL20, AIFM3, SCN5A, TMCO1, XYLT1, TXNIP, SLC15A2, LETM2, COG5, C11orf65, KYAT3, PCLO, SEC31B, MTSS1, PROK1, TM7SF3, ZNRF2,
LHCGR, ANKRD65, MIMS1, SMURF2, ARHGEF19, ADHFE1, UPP2, ADCY5, EVPL, PLEKHA3, UROC1, ARL9, KATNAL1, LAMTOR2, MTO1, SPOP, FOXQ1, SUSD2, KIAA0408, CISD3, CCDC47, SLC46A2, HYKK, SYCP1, CYP4V2,
PLLP, POMGNT1, LRRC8D, DENND11, THAP1, SLC46A1, RDH16, MIGA2, HMGCLL1, RASEF, CCDC117, RPRD1B, NOTUM, UMPS, STEEP1, PREPL, TLE4, FABP1, CLIC3, PRKAG3, NUDT7, EPHA6, UHMK1, SNX19, TECTB,
THRB, PLCD3, DCUN1D2, MTUS1, WDR11, BLOC1S6, ERMP1, ABCC3, PHLPP1, DGAT2, NUDT16, ABCD1, UBXN2B, RSF1, SLC17A3, NCOA2, MKKS, PPM1L, TOB1, DNAJA4, LIN52, RSPH14, ILDR1, EFCAB14, SERP1,
DNASE1, TTN, NQO2, DGLUCY, CEBPD, PLIN5, DCAF11, RNF24, SS18L1, PIGG, ANGPTL3, FBXO9, OAT, RGS6, GLO1, PHKA1, ZNF831, CTH, TMEM132D, PPTC7, SLC25A32, IRAK1, KLF9, PDHX, UGT3A1,
SLC9A6, SLC26A9, UBE2V2, SFXN5, APOA4, GAN, ABCC4, AK3, ASPG, BCKDHB, PM20D1, ACAD9, GSN, DNAL1, MOB3C, DST, INVS, FGF12, FGF1, COL4A3, VWA8, YAP1, MAP10, FN3KRP, SLC22A2,
TRMT2B, MLEC, SLC22A13, ABTB2, CHP1, AGPAT1, BSDC1, PNPT1, MACROD2, ZFHX2, RBBP5, POR, NADK, PCCA, POMT1, GSTK1, SRCAP, SAP18, SLC9A4, SDHAF2, CYB5B, FMO1, ACTN3, TMEM64, FAM89A,
PAG1, EFHD1, AHCYL2, FA2H, MSL2, ARHGAP18, NECAP1, GPR39, CDC40, ZNF23, PCDHA12, INSR, MMACHC, HECTD4, ARHGAP4, RBL2, ITFG1, KLHL3, STRADB, AK4, MYCBP2, NAA60, RAB14, ACYP2, ALCAM,
GTPBP10, PHYH, FAM120C, LYPLAL1, DNAJC3, C4orf33, CDKL5, STXBP4, D2HGDH, SLC6A20, THSD7B, OSBPL5, SNX29, ACSM1, LRBA

Gene set: GSE244072_4_v_6_tfeb_mouse
ksp cre tsc2+tfeb dko vehicle treated replicate kidney mixed control vs cagg cre tsc2 ko kidney replicate mixed none (RummaGEO, )
Study: GSE244072
Link: https://rummageo.com/term-search?q=GSE244072
